Organism: Homo sapiens
Source: Enrichr library FANTOM6 lncRNA KD DEGs
Set type: genes differentially expressed after knockdown, knockout, mutation or overexpression of the named gene
Resource: https://fantom.gsc.riken.jp/6/

Up-regulated or higher (135):
- BMP4 (bone morphogenetic protein 4)
- PDRG1 (p53 and DNA damage regulated 1)
- LAMB3 (laminin subunit beta 3)
- DHX37 (DEAH-box helicase 37)
- TM4SF1 (transmembrane 4 L six family member 1)
- KXD1 (KxDL motif containing 1)
- LENG1 (leukocyte receptor cluster member 1)
- TWNK (twinkle mtDNA helicase)
- MTFR2 (mitochondrial fission regulator 2)
- ZNF557 (zinc finger protein 557)
- MRPS31P5 (mitochondrial ribosomal protein S31 pseudogene 5)
- ZNF761 (zinc finger protein 761)
- OCIAD2 (OCIA domain containing 2)
- RND3 (Rho family GTPase 3)
- DDX39A (DExD-box helicase 39A)
- TIGAR (TP53 induced glycolysis regulatory phosphatase)
- POLR1H (RNA polymerase I subunit H)
- IMP4 (IMP U3 small nucleolar ribonucleoprotein 4)
- C1D (C1D nuclear receptor corepressor)
- FAS (Fas cell surface death receptor)
- LSG1 (large 60S subunit nuclear export GTPase 1)
- SNHG1 (small nucleolar RNA host gene 1)
- CCT6A2P (chaperonin containing TCP1 family member 6A2, pseudogene)
- RNVU1-21 (RNA, variant U1 small nuclear 21)
- FLAD1 (flavin adenine dinucleotide synthetase 1)
- ZNF845 (zinc finger protein 845)
- CIART (circadian associated repressor of transcription)
- GTF2E1 (general transcription factor IIE subunit 1)
- YJU2 (YJU2 splicing factor homolog)
- HSPA13 (heat shock protein family A (Hsp70) member 13)
- ZNF597 (zinc finger protein 597)
- NR1D1 (nuclear receptor subfamily 1 group D member 1)
- PPP1R10 (protein phosphatase 1 regulatory subunit 10)
- ACTR6 (actin related protein 6)
- DAZAP2 (DAZ associated protein 2)
- PTRH2 (peptidyl-tRNA hydrolase 2)
- RPA3 (replication protein A3)
- SLU7 (spliceosome associated SLU7)
- BRMS1 (BRMS1 transcriptional repressor and anoikis regulator)
- TAF1D (TATA-box binding protein associated factor, RNA polymerase I subunit D)
- TTF1 (transcription termination factor 1)
- SNHG8 (small nucleolar RNA host gene 8)
- BOLA2B (bolA family member 2B)
- PUM3 (pumilio RNA binding family member 3)
- VTA1 (vesicle trafficking 1)
- HSD17B11 (hydroxysteroid 17-beta dehydrogenase 11)
- RNU1-18P (RNA, U1 small nuclear 18, pseudogene)
- TRMT10C (tRNA methyltransferase 10C, mitochondrial RNase P subunit)
- RBM22 (RNA binding motif protein 22)
- ANKRD1 (ankyrin repeat domain 1)
- KICS2 (KICSTOR subunit 2)
- DDX18 (DEAD-box helicase 18)
- NOL8 (nucleolar protein 8)
- ZNF14 (zinc finger protein 14)
- CHURC1 (churchill domain containing 1)
- TNFRSF10D (TNF receptor superfamily member 10d)
- NSA2 (NSA2 ribosome biogenesis factor)
- TPRKB (TP53RK binding protein)
- CBLL1 (Cbl proto-oncogene like 1)
- MTERF1 (mitochondrial transcription termination factor 1)
- ZSCAN9 (zinc finger and SCAN domain containing 9)
- NACA (nascent polypeptide associated complex subunit alpha)
- ZNF23 (zinc finger protein 23)
- RNVU1-15 (RNA, variant U1 small nuclear 15)
- RABGGTB (Rab geranylgeranyltransferase subunit beta)
- ZNF468 (zinc finger protein 468)
- WDR53 (WD repeat domain 53)
- ANKRD49 (ankyrin repeat domain 49)
- NRG1 (neuregulin 1)
- HSPA14 (heat shock protein family A (Hsp70) member 14)
- ZNF502 (zinc finger protein 502)
- ZNF121 (zinc finger protein 121)
- GOLT1B (golgi transport 1B)
- LLPH (LLP homolog, long-term synaptic facilitation factor)
- PES1 (pescadillo ribosomal biogenesis factor 1)
- EMC3 (ER membrane protein complex subunit 3)
- DNAJC2 (DnaJ heat shock protein family (Hsp40) member C2)
- SRGN (serglycin)
- ZNF28 (zinc finger protein 28)
- UTP15 (UTP15 small subunit processome component)
- ZNF525 (zinc finger protein 525)
- NUP35 (nucleoporin 35)
- DDX3Y (DEAD-box helicase 3 Y-linked)
- LOC101927446 (uncharacterized LOC101927446)
- BZW1 (basic leucine zipper and W2 domains 1)
- NT5C2 (5'-nucleotidase, cytosolic II)
- RNU1-1 (RNA, U1 small nuclear 1)
- ARTN (artemin)
- PMS2 (PMS1 homolog 2, mismatch repair system component)
- RNVU1-6 (RNA, variant U1 small nuclear 6)
- GGT5 (gamma-glutamyltransferase 5)
- DBT (dihydrolipoamide branched chain transacylase E2)
- LIF (LIF interleukin 6 family cytokine)
- ZNF443 (zinc finger protein 443)
- RNU4-1 (RNA, U4 small nuclear 1)
- ZNF765 (zinc finger protein 765)
- ZNF440 (zinc finger protein 440)
- PIP4K2C (phosphatidylinositol-5-phosphate 4-kinase type 2 gamma)
- LINS1 (lines homolog 1)
- SYF2 (SYF2 pre-mRNA splicing factor)
- ATP6V1E1 (ATPase H+ transporting V1 subunit E1)
- MON1B (MON1 vesicular trafficking associated B)
- CUL4B (cullin 4B)
- CHMP1B (charged multivesicular body protein 1B)
- OTUD6B-AS1 (OTUD6B antisense RNA 1)
- ZNF701 (zinc finger protein 701)
- LETM2 (leucine zipper and EF-hand containing transmembrane protein 2)
- BRIX1 (biogenesis of ribosomes BRX1)
- MED7 (mediator complex subunit 7)
- HAVCR2 (hepatitis A virus cellular receptor 2)
- SIRT7 (sirtuin 7)
- RNU1-27P (RNA, U1 small nuclear 27, pseudogene)
- TPM3P9 (tropomyosin 3 pseudogene 9)
- UTP3 (UTP3 small subunit processome component)
- ZNF600 (zinc finger protein 600)
- BEX1 (brain expressed X-linked 1)
- PRICKLE3 (prickle planar cell polarity protein 3)
- FASTKD3 (FASTK mitochondrial RNA regulator 3)
- COX16 (cytochrome c oxidase assembly factor COX16)
- XRCC4 (X-ray repair cross complementing 4)
- EAF1 (ELL associated factor 1)
- EPHA2 (EPH receptor A2)
- SERPINB10 (serpin family B member 10)
- WDR12 (WD repeat domain 12)
- ZNF622 (zinc finger protein 622)
- UTP25 (UTP25 small subunit processome component)
- CDK11A (cyclin dependent kinase 11A)
- ZBTB6 (zinc finger and BTB domain containing 6)
- RNF181 (ring finger protein 181)
- CLP1 (cleavage factor polyribonucleotide kinase subunit 1)
- KTI12 (KTI12 chromatin associated homolog)
- TFIP11 (tuftelin interacting protein 11)
- POP4 (POP4 ribonuclease P/MRP subunit)
- DDX23 (DEAD-box helicase 23)
- PRPF3 (pre-mRNA processing factor 3)

Down-regulated or lower (181):
MUC1, TTBK2, GTF2IP4, STK38, STAM, ATXN10, USP13, SMG1P1, PTPN1, MSANTD2, CTSF, HEATR1, SMG1P5, PRDX6-AS1, STK11IP, TCF4, FCHSD2, NFKB2, PRKCD, LRRC37B, TMEM106A, CDK17, PDPR2P, KLF13, SENP5,
PLPP1, H6PD, TPGS1, DOCK1, ITGA11, CTIF, PXDC1, PER3, AFF3, EHBP1, NPIPB5, USP9X, MICAL3, CAPN1, SLC30A5, GK5, PDE6D, EVL, INPP5A, LRRC32, TULP4, HECTD2, TRPS1, TEAD3, FUT4,
TRAPPC12, CSPG4, LRRC34, WDSUB1, FBXL7, LRP8, SPATA6, KCNT2, DAP, NME3, SMOX, GPD1L, GAS7, NICN1, PLEKHH2, HYI, SUPT3H, DYNC1LI2, STAT3, MAPRE3, UST, SAMD5, FGD1, HIP1, LOXL2,
FAAP100, IGF1R, ARHGAP21, CLCN7, ARID5A, MAP4K5, ASAP3, RCBTB2, SLC75A1, FHL2, NFATC2IP, MAP3K6, POU6F1, TMEM200B, TARS3, HELZ, ELF2, SNED1, SLC2A1, TNS3, TMEM129, FGD6, TTC17, TVP23C, HDLBP,
ECHDC2, SLC25A43, SMYD3, C1QTNF5, CDYL, SETBP1, ATP9B, CRCP, SLC7A5P1, TGFBR3L, PRKN, ANXA11, INVS, SMG1P3, ZDHHC1, PAQR5, SPRY4-AS1, CHST7, STX18-AS1, CTC-338M12.4, BTBD19, ZNF618, TMEM63A, TM7SF2, RORA,
GABBR1, GLI1, GYPC, ZFYVE28, NELFB, OFD1, CWC22, HM13, MIR193BHG, LINC00673, RRN3P3, BORCS7, LRRFIP2, NRBP2, CMIP, SPEN-AS1, GRTP1, C16orf86, PIWIL4, ATP9A, CFAP418, MYH9, LHFPL2, ZDHHC14, WHRN,
MOB1B, RHOBTB2, STOML1, LIN7B, DNAAF10, ABCC5, DNAI4, TVP23C-CDRT4, FAM167B, CROCC, RNF144A, AP5B1, SPAG9, PTK2, APBA1, CLSTN1, LRRC27, KLHL29, TMEM161A, ASXL2, MYO1D, CADPS2, DOCK9, PACS2, TBX2-AS1,
LSS, HMCN1, NPRL3, NEU3, GEMIN8, LINC01590

Gene set: LINC00511-ASO_G0227036_04-DEGs
